Organism: Homo sapiens
Source: Enrichr library LINCS L1000 Chem Pert Consensus Sigs
Set type: genes differentially expressed after treatment with a drug or compound
Resource: https://maayanlab.cloud/sigcom-lincs/#/Download

Up-regulated or higher (246):
CSTA WIPF1 HNMT SERPINA3 TLR1 PADI2 SKAP2 HCLS1 OPN3 ACTN2 MUC5AC EFHD1 LTF SLC25A46 LPAR1 RPA3 CLDN7 ALOX5AP KCNJ2 KLF9 TF CDC20 MS4A1 MUC5B HLA-DRB1
FAM107A PNRC1 PPIF ANPEP MXRA8 TLR2 LY75 FCGBP CYB5R4 RIOX2 CD48 VAMP8 PRG2 LYN PTGES SLAMF7 FST SLN TESC IGSF6 MSMB ANKRD28 LXN CPQ CCL8
MGAT4A ADORA3 ODC1 LYZ CYTIP CD2 KRT15 STXBP2 GALC ROBO1 GPX7 SGCE GNG11 SLC31A2 SNAI2 EPCAM LY96 DPYD GTF2B PIP CLC ARMCX1 SEC13 EVI2A P2RX5
CLIC2 RGCC ITGB3BP EAPP PHYH MRPL13 HTRA1 COG7 KRT19 DOCK4 PEG3 MRPS16 SERPINA1 ISG20 BASP1 GABRP LMO4 CYP1B1 ZNF706 EXOSC4 CXCL11 CST7 MMP9 SPIB CKS2
CXCL5 GPM6B SPINT2 MB BCL2A1 KRT81 GJA1 IFI27 CXCL10 TPM4 BPHL S100P DNAJC12 KRT8 MMP11 MOXD1 PRKACB GOLT1B DLK1 CDC42EP4 SORT1 SERPINF1 CD40 IL10RB SLC2A5
CLEC7A HLA-DQA1 APOC1 IL2RG PSMD10 DCXR ARHGAP15 CNN3 CTSS SDC2 COMMD8 DEFA4 RHOH NCALD PTPRK NRP1 MYBPC1 C1QA MARCKS IPO13 LCP1 FCGR2A LCP2 GMFG SLC39A8
GZMK CCL5 PKIA THBS1 TGIF1 IRS2 NR3C1 GCH1 SLC16A1 MBOAT7 CD14 OAT NEBL CGRRF1 CD59 CD74 PLOD2 FCGR3B PDE4B TTC27 PLGRKT ENPP2 PBK FPR3 CA12
GZMA RGS4 CPE IKZF1 SNRPG PLXNC1 CCL13 BST1 CCR7 TMEM14B MLPH SRPX PTGER4 FKBP5 NEDD9 ARHGAP25 S100A9 LGALS3BP TREM2 P2RY13 CXCL13 CDC25B NID2 MLF1 FGL1
SFRP1 SAMSN1 MRPS28 HPGD CD53 ESR1 PEX2 PLP1 SLA RGS10 SRGN S100A12 MMD SLC5A6 LPAR6 COL4A5 PPP2R3C CLDN8 KRT23 FGA CAMP LCN2 ADAMDEC1 FYB1 CSF2RB
DMAC2L HSD17B11 GULP1 KYNU S100A8 ANXA1 TCEAL1 PDGFC MNDA DHRS9 GNLY MEIS2 PLAU MT1G APOD SQOR CD86 CNOT4 AIF1 LAPTM5 SINHCAF

Down-regulated or lower (242):
ARHGEF7, KDM5D, CALCB, KRT17, PLCB3, FGFR3, WDR13, CCS, RET, SFTPA2, NSG1, TLE5, SPON2, HMG20B, SUSD5, DPP4, INPP4A, MMS19, ABAT, GPI, SLC7A8, TMEFF1, PKP4, NLGN1, LIMA1,
SIRT3, ALDOB, SCRIB, GALNT11, TMEM63A, SPRR2B, ANKRD11, EIF1AY, COL3A1, SLC3A1, SFTPD, ISCU, NECTIN3, LPCAT1, CUX1, OLFM1, GPC4, MAFB, RBM34, UPF3A, PRKAR1A, AUTS2, CAPN2, CXCL14, ZNF589,
E2F2, RAB38, USP7, FBXW12, ZBTB20, NT5DC2, FAM149A, HNRNPA3, FBLN2, ALDH4A1, CDH2, SLC75A1, SLK, RND3, PODXL, DLX2, STK38, PLA1A, SCD, NPEPL1, FARP1, ZMAT3, NEFM, SCPEP1, SLC7A5,
SOX11, NPTX2, ITGBL1, PLEKHA5, AKR7A2, PLCB4, DSTN, SERPINB4, CEP55, PDZK1, MET, AP3D1, EPB41L1, PNN, MOK, BEX1, NR4A2, TUBGCP3, MVP, FXYD5, HSPB8, COL9A3, MRPS2, TRAF5, ADCY1,
QPRT, SPRR1B, AQP3, LAMP1, MGP, MXRA5, MTMR11, POGLUT2, NYNRIN, SEL1L3, BHMT2, TLE2, CDIPT, ACE2, GLO1, NOTCH2NLA, IGF1R, PDZK1IP1, HNRNPU, DACH1, USP9Y, VAMP1, TRIP6, NDUFV1, HMGCS1,
RSF1, POLR2E, SH3BP4, CAPG, RABEP2, GAREM1, ST3GAL5, PAK1, FGFR1, TRIM44, EIF5A, RUFY3, CES1, MGLL, SCAND1, AMOTL2, FBXO11, CD81, EIF5B, UCHL1, TFPI2, SFTPC, PPL, SCD5, COL4A3,
NRIP3, KCNJ16, SYCP2, AHNAK, S100A10, ZIC1, FOXF1, LRP4, LTBP3, CIT, COL1A2, ZFC3H1, G0S2, LEFTY1, TTC39A, PIEZO1, LGR5, DNAJA3, CXADR, NKTR, ZNF146, KBTBD11, CASP2, IMPA2, KANK1,
PMEPA1, RBM6, CHAC1, TAC1, SNAP25, ABCC4, GLDC, ZBTB18, PLAAT3, KAZN, ITGA7, MPPED2, SEC16A, GAL, GRB14, DST, PCCB, JUND, SERPINB2, DDX17, NPTX1, FBXW2, KRT6A, GTF2IRD1, DNMT3B,
ADCY9, ZDHHC11, SEMA6A, SV2C, WNK1, FLRT3, COL14A1, CRYBG1, CYFIP2, DBI, KIF14, MACF1, KLC1, DDX5, NACC2, GPM6A, NTS, AAMDC, NFS1, FMO3, FIS1, NDUFS8, NRN1, OGDHL, MTCL1,
FSTL1, PGAM1, SLC35F2, FGF9, ALDH8A1, TRIO, DTX4, COL1A1, PERP, SDHA, RBPMS, HOXC10, ENAH, PRKCZ, DPYS, SPP1, PCSK1

Gene set: CP-91149
